# CPC003 HCC515 24H-hydrocortisone-10.0

Organism: Homo sapiens
Source: Enrichr library LINCS L1000 Chem Pert
Set type: genes differentially expressed after treatment with a drug or compound
Resource: https://clue.io/

Up-regulated or higher (122):
ATP5PF, ADH5, NQO2, ADRA1A, RFX1, ACOX3, DMWD, HTR5A, LAP3, IL16, ARHGEF3, BTF3P11, LHCGR, CPSF7, FOXI1, LGI1, CYP2E1, INTS9, GTF2H2B, INF2, PLXNA1, BUB1, ARFIP1, LEPR, TRPM3,
PRX, CLOCK, EDA2R, FGF14, CYP1A2, CERS4, DGCR6L, APOC4, REEP4, ATP2B2, BTBD2, C14orf93, FRMPD1, TRIM13, CYP2C9, SHTN1, MAP7D1, CCL18, ITGA8, AGO2, BCL6, ADCY9, C1orf35, IFNAR1, CLDN15,
ATP2B1, IKBKB, CYP51A1, COPS8, COPZ2, CACNG5, ANPEP, NPEPL1, CLSTN3, ABHD2, ATXN10, HLF, YME1L1, ITCH, ERAL1, SMYD3, WSB2, ADGRG1, APOBEC3B, CIAPIN1, SLC3A2, BRCA2, ATP7A, DKK3, BMP10,
SLC14A2, C11orf71, WNT7A, ING1, EPS15, P2RX5, ESR1, APOD, LHFPL6, PHKB, ARID5B, RPA1, ATP2C1, ARIH1, NPHP4, CRTAP, FBXL12, WIPF2, ALMS1, RGS5, RFPL2, ARL4A, RAP1GAP, ATOSB, OGT,
DNAJA2, RPL18, CYTH1, COPS7B, ASGR2, FRZB, RREB1, ADRA2B, EPOR, C2orf68, PKLR, APBA1, CPN2, MTMR1, EDA, APOBEC3A, ELL2, POLR2I, GNL3L, CACNG4, CEP290, MAMLD1

Down-regulated or lower (92):
CREB1, API5, ADCK2, DTNA, PROS1, CARMIL1, CRB1, CREM, AP2S1, ABCA5, CMAS, AKAP13, LINC00472, EHD3, CDV3, TSPAN3, CD36, LHX1, H2AC8, OXCT1, BICD1, CMKLR1, CIB2, ZNHIT3, GUF1,
APLNR, CDH4, PIGB, CA14, BABAM2, SLC37A4, GPR161, CLN3, ZSCAN16, CYP3A43, INHBE, PAFAH1B3, ACSBG1, NR3C1, DHRS2, RFNG, RAC2, SLITRK2, CLDN7, BLZF1, BCAT1, CD207, EPHA3, CPNE6, COL10A1,
PXN, EHMT1, NMT1, ZNF91, ABCA6, ZNF79, CIZ1, ASMT, CD81, ARL2BP, DNAJC12, PKP1, ANKRD12, ARHGEF6, ARHGAP25, CD84, CDHR1, GAPDH, SPICE1, BOP1, CALU, CACYBP, ZSCAN12, ERLIN1, NOX4,
BBX, CLEC4M, FDFT1, ZNHIT6, TRAPPC6A, NOSIP, CD33, NOS3, XBP1, COL11A1, RABGAP1, TCERG1, GYG2, CCDC86, TFAP2A, HAVCR1, ARHGAP35
